# CPC014 HT29 6H-r2146-10.0

Organism: Homo sapiens
Source: Enrichr library LINCS L1000 Chem Pert
Set type: genes differentially expressed after treatment with a drug or compound
Resource: https://clue.io/

Up-regulated or higher (83):
- ACAA2 (acetyl-CoA acyltransferase 2)
- ADH5 (alcohol dehydrogenase 5 (class III), chi polypeptide)
- ALDH3A1 (aldehyde dehydrogenase 3 family member A1)
- ALDOB (aldolase, fructose-bisphosphate B)
- AMT (aminomethyltransferase)
- AMZ2 (archaelysin family metallopeptidase 2)
- ANKRD12 (ankyrin repeat domain 12)
- APOE (apolipoprotein E)
- ASRGL1 (asparaginase and isoaspartyl peptidase 1)
- ATP11B (ATPase phospholipid transporting 11B (putative))
- BRD3OS (BRD3 opposite strand)
- BSPRY (B-box and SPRY domain containing)
- C5 (complement C5)
- CASKIN2 (CASK interacting protein 2)
- CCDC144A (coiled-coil domain containing 144A)
- CCL25 (C-C motif chemokine ligand 25)
- CD40 (CD40 molecule)
- CD81 (CD81 molecule)
- CDHR1 (cadherin related family member 1)
- CFHR4 (complement factor H related 4)
- CIB2 (calcium and integrin binding family member 2)
- CLN3 (CLN3 lysosomal/endosomal transmembrane protein, battenin)
- CNOT8 (CCR4-NOT transcription complex subunit 8)
- CNTN1 (contactin 1)
- CPA4 (carboxypeptidase A4)
- CRB1 (crumbs cell polarity complex component 1)
- DICER1 (dicer 1, ribonuclease III)
- DNAH9 (dynein axonemal heavy chain 9)
- DNMT3L (DNA methyltransferase 3 like)
- DTL (denticleless E3 ubiquitin protein ligase adapter)
- DTX3 (deltex E3 ubiquitin ligase 3)
- EDEM3 (ER degradation enhancing alpha-mannosidase like protein 3)
- ELAVL1 (ELAV like RNA binding protein 1)
- ENSA (endosulfine alpha)
- EP300 (EP300 lysine acetyltransferase)
- EPAS1 (endothelial PAS domain protein 1)
- EPN2 (epsin 2)
- ERG (ETS transcription factor ERG)
- ERGIC3 (ERGIC and golgi 3)
- ERLIN1 (ER lipid raft associated 1)
- ESR1 (estrogen receptor 1)
- EZH1 (enhancer of zeste 1 polycomb repressive complex 2 subunit)
- FRS3 (fibroblast growth factor receptor substrate 3)
- GDI2 (GDP dissociation inhibitor 2)
- GID8 (GID complex subunit 8 homolog)
- GNAT1 (G protein subunit alpha transducin 1)
- GRK6 (G protein-coupled receptor kinase 6)
- GULP1 (GULP PTB domain containing engulfment adaptor 1)
- HBB (hemoglobin subunit beta)
- HNRNPA3 (heterogeneous nuclear ribonucleoprotein A3)
- HSP90B1 (heat shock protein 90 beta family member 1)
- HSPH1 (heat shock protein family H (Hsp110) member 1)
- IGHM (immunoglobulin heavy constant mu)
- JUN (Jun proto-oncogene, AP-1 transcription factor subunit)
- LGALS4 (galectin 4)
- LOXL1 (lysyl oxidase like 1)
- MAIP1 (matrix AAA peptidase interacting protein 1)
- MAPKAPK5-AS1 (MAPKAPK5 antisense RNA 1)
- MELK (maternal embryonic leucine zipper kinase)
- MNAT1 (MNAT1 component of CDK activating kinase)
- NREP (neuronal regeneration related protein)
- OSER1 (oxidative stress responsive serine rich 1)
- PHGDH (phosphoglycerate dehydrogenase)
- PLS1 (plastin 1)
- PMM2 (phosphomannomutase 2)
- POLD4 (DNA polymerase delta 4, accessory subunit)
- PRB1 (proline rich protein BstNI subfamily 1)
- PRKAG2 (protein kinase AMP-activated non-catalytic subunit gamma 2)
- PTK2B (protein tyrosine kinase 2 beta)
- PTPN22 (protein tyrosine phosphatase non-receptor type 22)
- RFC5 (replication factor C subunit 5)
- RFX1 (regulatory factor X1)
- RITA1 (RBPJ interacting and tubulin associated 1)
- RPA2 (replication protein A2)
- SH3BP5 (SH3 domain binding protein 5)
- SIRT3 (sirtuin 3)
- SYNGR3 (synaptogyrin 3)
- TCF12 (transcription factor 12)
- TMEM258 (transmembrane protein 258)
- VEGFA (vascular endothelial growth factor A)
- YJU2 (YJU2 splicing factor homolog)
- ZC3H7B (zinc finger CCCH-type containing 7B)
- ZNF586 (zinc finger protein 586)

Down-regulated or lower (31):
- CA4 (carbonic anhydrase 4)
- MAPKAPK2 (MAPK activated protein kinase 2)
- LHCGR (luteinizing hormone/choriogonadotropin receptor)
- ZNHIT2 (zinc finger HIT-type containing 2)
- ZNF79 (zinc finger protein 79)
- LRP3 (LDL receptor related protein 3)
- CPNE3 (copine 3)
- CCDC40 (coiled-coil domain 40 molecular ruler complex subunit)
- ZNHIT3 (zinc finger HIT-type containing 3)
- PRPF18 (pre-mRNA processing factor 18)
- PCM1 (pericentriolar material 1)
- KAZALD1 (Kazal type serine peptidase inhibitor domain 1)
- CFLAR (CASP8 and FADD like apoptosis regulator)
- CCDC33 (coiled-coil domain containing 33)
- CNOT4 (CCR4-NOT transcription complex subunit 4)
- HDAC6 (histone deacetylase 6)
- PLCB3 (phospholipase C beta 3)
- ADCY9 (adenylate cyclase 9)
- ZNHIT6 (zinc finger HIT-type containing 6)
- COPS7B (COP9 signalosome subunit 7B)
- MTCL1 (microtubule crosslinking factor 1)
- JADE2 (jade family PHD finger 2)
- CMPK1 (cytidine/uridine monophosphate kinase 1)
- BCKDHB (branched chain keto acid dehydrogenase E1 subunit beta)
- NPRL2 (NPR2 like, GATOR1 complex subunit)
- COPS8 (COP9 signalosome subunit 8)
- CD163 (CD163 molecule)
- SPAG7 (sperm associated antigen 7)
- SYNRG (synergin gamma)
- GNPAT (glyceronephosphate O-acyltransferase)
- ARPC2 (actin related protein 2/3 complex subunit 2)
